# Apod OE mouse GSE28643 sample 1267

Organism: Mus musculus
Source: Enrichr library Gene Perturbations from GEO
Set type: genes differentially expressed after knockdown, knockout, mutation or overexpression of the named gene
Resource: http://www.ncbi.nlm.nih.gov/geo/

Up-regulated or higher (228):
Dcaf12, Itpkb, Paqr4, Ddx19a, Trim59, Smdt1, Rnu7, Gm2223, Sox21, P4ha1, Kcnc1, Fkbp4, Kif1b, Atg2b, Hmbox1, Asb7, Tom1l2, Extl3, Klra18, Ehmt2, Gjb1, Aplnr, Scamp5, Cd70, Ptch1,
Acox3, Syn1, Add1, B3galt5, Nacc2, Tbc1d10b, Calr, Paqr7, Clstn1, Scd2, Hspa1a, Dgke, Vhl, Dlc1, Adcyap1r1, Def8, Zfp467, Cabp7, Dynlt1a, Peak1, Fads2, Galnt6, Trim35, Icmt, Sirpa,
Zscan22, Iffo2, Max, Hoxb6, Gtf2i, Akap1, Fos, Tubb4a, Usp22, Sult4a1, Sox18, Niban2, Desi1, Mapk8ip3, Chrnb2, Mgat3, Ntrk2, Kif1a, Atrn, Lcat, Pknox1, Klc2, Atp9a, Rab5b, AY036118,
Etv5, Mt3, Dcaf5, Zfp60, Sall2, Aplp2, Crkl, S1pr1, Vps37b, Agk, Sfmbt1, Zfp652, Eno2, Dlg2, Gab1, Nsd1, Fscn1, Kcna2, Map3k5, Chst10, Adar, Erbb3, Syn2, Palm, Gpr37l1,
Cnp, Gm3579, Eif4g1, Myadm, Hoxb8, Hoxb5, Tnfrsf19, Atp8b2, Syt1, Chic1, Retreg3, Pisd-ps3, D530037H12Rik, Nkx2-2, Cul9, Chst11, Banp, Madd, Tmem98, Gabrb2, Cntn2, Ubtf, Ube2h, Rtn1, Kazn,
Cyfip2, 5730493B19Rik, Unc5b, Uncx, Abcb9, Mapk8ip2, Parva, Ndst3, Dync1li1, Ubr2, Rph3a, Cldn5, Kif5a, Hdlbp, Dnm1, Tnc, Aamp, Syt13, Sncb, Plod1, Fam20b, Trib2, Stxbp1, Ctr9, H2-T24,
Atp1b2, Sema6d, Slc8a3, Vat1, Ankrd40, Kcnk10, Srebf2, Mtmr3, Dgcr2, Agl, Dgcr8, Mcam, Zfp287, Mtmr4, Rnasek, Ccdc117, 6430548M08Rik, Fam181b, Phxr4, Wasf3, Airn, Fgfrl1, Cdc42ep1, Hspa1b, D15Ertd30e,
Snca, Susd4, Map2, Cdc27, Snrk, Prox1, Anxa6, Btbd3, DXErtd242e, Apoc1, Gsap, Zdhhc8, Dep1, Sel1l, Akt1, Tiaf2, Sox10, Ret, Slc12a5, Sart3, Ank1, Akt3, Tmcc2, Scrt1, Ckmt1,
Mturn, Pla2g15, Clip2, Nos1, Gtpbp1, Wdfy3, 1500004A13Rik, Erc1, Pisd, Bicd2, Tyro3, Tmem181a, Mapre3, Fhdc1, Frmd8, Clstn3, C1ql1, Smad5, Kcna6, C77609, Il6st, Sgpl1, Ate1, Pde4dip, Atp2b2,
Grk2, Plxna2, Ubqln4

Down-regulated or lower (372):
Ccne2, Esf1, Tle2, Golm1, Ss18l2, Zfand1, Mterf2, Plvap, Ada, Mettl28, Mbip, Mal2, Fkbp7, Hmgn5, Laptm4a, Cibar1, LOC100505087, Slc33a1, Gas2, Lcn2, Ebag9, Hddc2, Phldb2, Sgk1, Ifrd1,
Srsf5, Gm17066, Slc35b3, Lyz1, Mcf2, Cmtm3, Foxred1, Bkgd, Dnajc7, Hmgb2, Tasor2, Ift74, F5, Aldh6a1, Rrm2b, Eci2, Pex13, Sult1a1, Ccdc85a, Il18, Rnase4, Hnmt, Atoh7, Gps2, Pop4,
Pdk4, Nop58, Armcx5, Polr1has, Ssb, Srp54a, Tipin, Angptl4, Tmx1, Ctla2a, Fgfbp1, Enpp2, Dld, Rpgr, Anln, Rasd1, Grik1, Tm6sf1, Pmaip1, Mgp, Etfbkmt, Eif2s3y, Nt5c3, Slc22a4, Zfp942,
Xlr3b, F3, C78339, Gm14326, Calml4, Ccl21a, Ube2v2, Zfp326, Ubr3, Mob1b, Tceal3, Pex3, Diaph2, Pno1, BC003331, Chrac1, Enpep, Cdkl2, Ddx3y, Yme1l1, Tmem184c, Zfp612, Xdh, Papolg, Smpx,
Gm6793, Clvs1, Smarca1, Lrg1, Hmgb3, Lyar, Zfp65, Kcnn2, Stt3a, 2700079J08Rik, Efcab7, Atr, Fkbp5, Dnajc21, Pigp, Tma16, Rbbp9, Gnmt, Aptx, Nupr1, Ing3, Nup98, Cth, Ofd1, Abcb1a,
Tasp1, Znfx1, Swsap1, Orc6, Ptpn22, Rbm3, Kri1, Xlr4c, Srgn, Ppil4, Tdp2, Dennd4c, Fancm, Ell2, Spock3, Anxa3, Steap1, Cwc22, Psmc6, Folr1, Slc4a5, Pdcd4, Mndal, Fcgr3, Rb1,
Zfp51, Fibin, Gnl2, Exosc9, Heph, Gm3373, Fkbp3, Atp11b, Eva1a, Lipe, Rpp25, Pnkp, Phkb, Orc4, Rgcc, Ints6l, Dpm1, Polr2k, Sh2b2, Mapk12, Dennd10, Impact, Saxo6, Coch, Prr15,
Mthfd2, Ltbp2, Spns2, Rbms1, BC005537, Atg10, BC022960, Hnrnph2, Smim3, Tra2b, Gadd45g, Ecrg4, Mrnip, LOC100504949, Ddc, Tcim, Snapin, Upf3b, Mcts2, Gbe1, Cdkn1a, Crim1, Slc4a10, Zwilch, Plin4,
Neurod6, Gh, Ephx1, Perp, Cwc27, Marchf7, Las1l, Efemp1, Glmn, Rhoj, Sec24d, Txnip, Il22, E430024C06RIK, 3930401B19Rik, Zfp36, Ccn3, Aox1, Slc7a3, Zfp53, Nrros, Spag7, Gas5, Thoc2, Mat2a,
Tdo2, Dars1, LOC100505062, Pawr, Cebpd, Mpp7, Polr3e, Zfp40, Snrpd1, Fus, Prmt1, Clpx, Uggt2, Srek1, Lypla1, Map3k6, Cebpb, Cd53, Nucleolin, LOC100048499, Ovgp1, 1200016E24RIK, Etfrf1, Usp16, Chac1,
Crcp, Spp1, Fastkd2, Grb14, Trim23, Srsf11, Bex4, Tent2, Snhg1, 1200015M12Rik, Ercc5, Tyw5, Ifit2, Slf1, Ctla2b, Kcne2, Pus10, Hnrnpdl, Kcna5, Snhg5, Klf15, LOC100504837, Zfp110, Zfyve16, Kdm3a,
Upf2, Nol7, Cdo1, Gm2710, Gm7536, Zbtb16, Aqp1, Thbs3, Eif2ak4, Cntln, Orc5, Prdm5, Hnrnpa1, Cirbp, Tbce, Krt18, Trip11, Sgk3, Zscan26, Haus1, Ggh, Gm2897, Bhlhe40, Zscan12, Slc47a1,
Fam76b, Bex1, Rnf25, Reck, Hebp1, Otx2, Pik3r1, Zfp932, Slc6a20a, Eif1a, Rad17, Lum, Kank3, Ddit4, Nbn, Txlng, Slf2, Serping1, Rsrc1, Mt1, Lyz2, Gpx8, Mertk, Eno3, Adhfe1,
Ms4a6b, Cul2, Mtmr2, Tpd52l1, Mfap1a, Rars1, Dhx9, Utp3, Rlf, Eml5, Zfp61, Ift38, Zfp810, Ezh2, Elf1, Amy1, Zfp280c, Ogn, Dek, Ttc8, Ggact, Ccn2, Prg4, Qpct, STXBP3A,
Gm10401, Cfap68, Zfp105, Usp25, Bcap29, Ly6h, Fyttd1, Hypk, Msantd2, Slc25a13, Shfl, Ccnk, Itih5, BC048403, Gnl3, Lyrm1, 4921524J17Rik, AA408650, Gadd45a, Anxa1, Trp53inp1, Bid

Study: GSE28643
